Organism: Homo sapiens
Source: Harmonizome dataset Carcinogenome Chemical Perturbation Carcinogenicity Signatures
Set type: small molecule perturbation
Association: gene-small molecule perturbation associations by differential expression of gene following small molecule perturbation
Measurement: gene expression by L1000 assay

Increased expression (30):
- TLR4 (toll like receptor 4)
- PPARG (peroxisome proliferator activated receptor gamma)
- HBA1 (hemoglobin subunit alpha 1)
- ST6GALNAC2 (ST6 N-acetylgalactosaminide alpha-2,6-sialyltransferase 2)
- KDM5D (lysine demethylase 5D)
- APOE (apolipoprotein E)
- GATA2 (GATA binding protein 2)
- EIF1AY (eukaryotic translation initiation factor 1A Y-linked)
- AGR2 (anterior gradient 2, protein disulphide isomerase family member)
- DDX3Y (DEAD-box helicase 3 Y-linked)
- SLC35A1 (solute carrier family 35 member A1)
- CERK (ceramide kinase)
- CEBPD (CCAAT enhancer binding protein delta)
- PPP1R13B (protein phosphatase 1 regulatory subunit 13B)
- NFATC3 (nuclear factor of activated T cells 3)
- USP9Y (ubiquitin specific peptidase 9 Y-linked)
- LILRA6 (leukocyte immunoglobulin like receptor A6)
- HBB (hemoglobin subunit beta)
- MAP3K5 (mitogen-activated protein kinase kinase kinase 5)
- FAM20B (FAM20B glycosaminoglycan xylosylkinase)
- DENND2D (DENN domain containing 2D)
- MTARC1 (mitochondrial amidoxime reducing component 1)
- FRAT2 (FRAT regulator of Wnt signaling pathway 2)
- MINDY1 (MINDY lysine 48 deubiquitinase 1)
- TOR4A (torsin family 4 member A)
- BZW2 (basic leucine zipper and W2 domains 2)
- IFT57 (intraflagellar transport 57)
- UTY (ubiquitously transcribed tetratricopeptide repeat containing, Y-linked)
- LPL (lipoprotein lipase)
- PDF (peptide deformylase, mitochondrial)

Decreased expression (23):
UFM1, COG2, ISOC1, TUBA4A, G3BP1, SMNDC1, JMJD6, LOC124905557, SLC7A5, KDM6A, SMC1A, CHD1, PLAU, NR4A2, PRPSAP1, KDM5C, PUDP, ZRSR2, PLK3, DDX6, AKAP17A, BCL10, MTFR1

Set: CRCGN017_MCF10A.TP53.M_24H:I18
xylene mixture (60% m-xylene, 9% o-xylene, 14% p-xylene, 17% ethylbenzene) 10.76 um perturbation at 24 h in MCF10A.TP53.M (Carcinogenome)
